IL12B
Homo sapiens, Harmonizome dataset LINCS L1000 CMAP CRISPR Knockout Consensus Signatures

interleukin 12B. This gene encodes a subunit of interleukin 12, a cytokine that acts on T and natural killer cells, and has a broad array of biological activities. Interleukin 12 is a disulfide-linked heterodimer composed of the 40 kD cytokine receptor like subunit encoded by this gene, and a 35 kD subunit encoded by IL12A. This cytokine is expressed by activated macrophages that serve as an essential inducer of Th1 cells development. This cytokine has been found to be important for sustaining a sufficient number of memory/effector Th1 cells to mediate long-term protection to an intracellular pathogen. Overexpression of this gene was observed in the central nervous system of patients with multiple sclerosis (MS), suggesting a role of this cytokine in the pathogenesis of the disease. The promoter polymorphism of this gene has been reported to be associated with the severity of atopic and non-atopic asthma in children. [provided by RefSeq, Jul 2008] (NCBI Entrez Gene Database, 3593)

Link: https://ncbi.nlm.nih.gov/gene/3593
Set type: gene perturbation
Association: gene-gene associations by differential expression of gene A following perturbation of gene B
Measurement: gene expression by L1000 assay

Increased expression (250):
ADI1, SCGB2A1, NVL, CHP1, SCGB2A2, SCGB1D2, FCGBP, CALML5, MT1X, ABCC4, DCT, DHDDS, GUCY2C, LTF, DLK1, CA2, PRKAR2B, F3, PLK1, S100A7, HOXB6, AKAP12, PLP1, PEG3, TUBB2A,
PRG2, LGALS13, PCOLCE2, ID3, LGALS3BP, AFP, MEN1, FGFR1, GRB7, ABCG2, ISG15, LORICRIN, MATN2, DEGS1, CD9, ABLIM1, MCAM, NDRG1, FOLR1, AMDHD2, NSG1, MTUS1, KLK7, BAMBI, KRT15,
PHLDA2, DNAJA3, SELENOW, MT2A, IGFBP1, PCNA, TM4SF1, FSCN1, SLC4A4, SCN3A, LAPTM4B, MYOF, PRSS21, POLR2I, MALL, CDH1, KRT10, HOXB7, PRKCA, KRT1, ITGB1BP1, DSG1, SPINK5, TYRP1, RSL1D1,
KRT14, ENO2, KLK5, PECR, PEG10, S100A10, KLHDC8A, TFPI, TARP, GALNT10, MS4A12, SLURP1, LAMP5, CXCL14, KRT16, RGS10, POLG2, PSPH, POLR3G, CST6, S100B, MAOB, CD3D, CITED2, APMAP,
DPP4, PKP2, RHOF, SLITRK5, CCT5, ACSM3, ARHGEF10, FTH1, SLC7A5, CRABP1, CRISP3, BST2, WT1, POLE2, AQP3, IFI6, MT1HL1, VAMP8, RCAN1, TUBB2B, SLPI, CA12, SINHCAF, TFRC, GAP43,
TARBP1, SDC4, SKIC8, HS2ST1, SDHAF3, ARNT2, GAL, DLEU1, SOX9, DHRS11, DDIT4, NIP7, PVR, RRAS2, PMP2, RPL36, NEFM, FA2H, TBCB, PLCE1, SOX10, SLC26A2, KRT2, SPINT2, SUCO,
PPT2, WDR3, FKBP4, PEBP1, CALML3, HSPA8, NQO1, TEAD4, DIRAS3, RNASET2, APOA2, BPHL, TPI1, CIDEA, CDKN2C, TOMM20, P3H2, RIPK4, PLIN3, RPAIN, GREB1, PMEL, APOBEC3B, ELOVL4, LCE2B,
FAM162A, NUTF2, HACD2, MT1H, MAGOHB, H1-2, PPFIBP1, ARG2, EIF3K, COLEC11, PFKP, DPH5, SSR3, ARID4A, AHSG, CDHR1, FOXL2, RHOB, ADGRG6, PLAAT4, NOP56, STK17A, APOA1, GPX4, MARCKSL1,
TBC1D4, PCSK1N, MEP1A, TRIB2, LRP4, CACYBP, PRKCQ, ATP6V0A4, GDI2, RNASE2, CTSH, TPM4, EZR, ALOX5AP, SLC26A3, DSTN, UROS, AQP8, TFAP2C, DDC, TTC27, CDSN, CCL27, DDX11, CGRRF1,
HMGA1, SGCE, ERLIN1, CTH, CRIP1, MIA, CALR, CAPRIN2, NEFH, SRM, CCDC85B, FBL, PDLIM1, POLR2F, PDCD4, ABCA8, PNO1, SCO2, ZNF580, IFIT1, ETFB, OGDHL, GLDC, PITX3, ARG1

Decreased expression (249):
GNAS, NFKBIE, ASPN, CES1, MXRA5, ARHGEF40, AGR2, CPA3, FHL1, XYLT1, CEL, OLFM4, COQ8A, CLEC2B, ALOX5, FBN2, TMEM176B, VCAN, ABHD4, TGM2, CCND2, AKR1C3, PLXNC1, DACH1, COL5A2,
REG3A, SELENOP, GUCY1A1, F13A1, TIMP3, MYO5C, SULF1, GLUL, PLAU, ZBTB18, CTSK, PTGIS, THBS2, RASA4, ELK3, QKI, TMEM176A, SLC38A1, G0S2, CUX1, HECA, GPNMB, TCF4, INSR, PCDH17,
PLAGL1, TFF1, OLFML2B, PHACTR2, MAFB, KIF2C, MAP7, PTGER4, MERTK, THY1, SQLE, PLN, MFAP4, TACSTD2, AREG, FILIP1L, RARRES2, GALNT3, MN1, MAPKAPK5, SLC2A10, TXNIP, SPON2, REG1A, PALLD,
GGH, COL14A1, KLF10, DPYSL3, NIBAN1, MS4A4A, COMP, MYH11, TPSAB1, MAN1A1, GSTA1, SEPTIN6, RNASE1, CILP, FIS1, OLFM1, ELN, SPRR3, HEBP2, CAMKK2, ZNF22, RAB11FIP1, MME, MS4A6A, SPINK1,
PTPRD, ZEB2, TFF3, GATM, LRRC32, CCL18, CD163, CD302, IER5, DUOX2, TMEM47, SLCO4A1, PAK1, CD99, PLA2G2A, FGFR3, COL10A1, AKR1C1, EGFL6, COL11A1, SYNE1, COL15A1, CXCL8, ATP2A2, SLIT2,
TNS3, ITGBL1, EIF4G1, CLIC5, ARMCX3, HMGB1, TBC1D16, SRSF1, INHBA, ADAP1, NUSAP1, TFEB, DCN, TLR4, SCGB1A1, PHYH, ZNF589, CPB1, ARPP19, JMJD1C, PNISR, SDS, CTSS, AKR1C2, KLF7,
MFAP5, BACH1, DUT, DEFA5, QPCT, GRIA2, LRRC15, ZNF12, ALDH3A1, BPIFA1, CASP1, CPE, HACD3, RAC1, NEBL, SPARC, BAZ2B, IGF1, IFI16, TNFAIP6, RSRC2, VEGFD, CD84, LYZ, PLSCR3,
DACT1, DEFA6, IFNGR1, DLST, SMARCC2, RRAGD, ADH1B, TLR2, COL3A1, IRS2, FRY, CCR1, DEPTOR, IRAK3, SRC, PDGFC, REG1B, EIF1AY, ALDH1A1, ARMCX1, HS3ST2, COL6A2, CD300A, BCL6, ITGA8,
ADAM12, CYP1B1, ADGRL2, SERPINF1, MAPK6, ATP6V1C1, CTSZ, C1R, TCF12, LRP1, CPVL, FEZ1, SLC39A6, COQ2, IDH2, SCARB2, DPP8, MAML1, S100A8, FLT1, JAM2, PLEKHO2, CD209, PTPRG, FMO2,
TGFBI, LSS, JCAD, FBN1, SMAD7, EFHD2, PPP2R5E, TSPO, MYL2, G6PD, TUT7, STC1, IDI1, NUP85, SIRPA, PPFIA1, REN, HLA-DRA, SLC16A2, STK10, FBXL7, DAAM2, SDC3, IGFBP5
